Set: CRCGN012_HEPG2_24H:M11
Species: Homo sapiens
Database: Harmonizome dataset Carcinogenome Chemical Perturbation Carcinogenicity Signatures
Description: chloroform 2.49 um perturbation at 24 h in HEPG2 (Carcinogenome)
Set type: small molecule perturbation
Association: gene-small molecule perturbation associations by differential expression of gene following small molecule perturbation
Measurement: gene expression by L1000 assay

Increased expression (48):
RPP38, UBQLN2, E2F2, PRR15L, CCDC85B, IKBKE, GSTZ1, LCN2, DENND2D, MCOLN1, AMDHD2, ADRB2, MOK, TIAM1, PPARG, CSK, PEX11A, DMTF1, CLPX, NOSIP, CEBPD, NPY5R, KCND1, PIP4K2B, BAX,
CCNF, NSDHL, PGP, KDM5A, CIAO3, PRPF18, TLR4, CASP4, STIMATE, VAV1, TTI2, AKAP3, EVL, JADE2, DYRK3, SIGLEC9, CRTAP, TIMM17B, RIOX1, MYLK, RPH3AL, TNIP3, LYVE1

Decreased expression (38):
DNM1L IARS2 UGDH DNAJA3 HSD17B11 CNDP2 HAT1 ST6GALNAC2 SLC5A6 HLA-DMA ADI1 ANKRD10 TARBP1 PCNA RPS4Y1 OXA1L TRAPPC3 RHEB KDM3A VAT1 CUL1 CDKN1B ENOPH1 GADD45A NVL
GNAS EIF5 BCS1L WDR12 PSMD14 MACF1 PPOX TCTN1 DNAJC5 PSMA1 MTX2 GTF3C3 AKIRIN1
